Organism: Homo sapiens
Source: Harmonizome dataset CMAP Signatures of Differentially Expressed Genes for Small Molecules
Set type: small molecule perturbation
Association: gene-small molecule associations by differential expression of gene following small molecule perturbation
Measurement: gene expression by microarray

Increased expression (100):
- ABTB2 (ankyrin repeat and BTB domain containing 2)
- ACTN2 (actinin alpha 2)
- ADA2 (adenosine deaminase 2)
- ADAM22 (ADAM metallopeptidase domain 22)
- APOM (apolipoprotein M)
- ARHGAP26 (Rho GTPase activating protein 26)
- ARMC6 (armadillo repeat containing 6)
- ATAT1 (alpha tubulin acetyltransferase 1)
- ATP6V1G2 (ATPase H+ transporting V1 subunit G2)
- AXIN1 (axin 1)
- BCAS3 (BCAS3 microtubule associated cell migration factor)
- BIN1 (bridging integrator 1)
- BTN2A2 (butyrophilin subfamily 2 member A2)
- C11orf16 (chromosome 11 open reading frame 16)
- CACNG1 (calcium voltage-gated channel auxiliary subunit gamma 1)
- CCL20 (C-C motif chemokine ligand 20)
- CD248 (CD248 molecule)
- CD59 (CD59 molecule (CD59 blood group))
- CDCP1 (CUB domain containing protein 1)
- CDH6 (cadherin 6)
- CDS1 (CDP-diacylglycerol synthase 1)
- CEP41 (centrosomal protein 41)
- CHPF2 (chondroitin polymerizing factor 2)
- CLCN4 (Cl-/H+ antiporter 4)
- CLDN7 (claudin 7)
- CLGN (calmegin)
- CNTN1 (contactin 1)
- COL7A1 (collagen type VII alpha 1 chain)
- CR1 (complement C3b/C4b receptor 1 (Knops blood group))
- CYRIA (CYFIP related Rac1 interactor A)
- DHX34 (DExH-box helicase 34)
- DMC1 (DNA meiotic recombinase 1)
- DNAAF11 (dynein axonemal assembly factor 11)
- DNAJA4 (DnaJ heat shock protein family (Hsp40) member A4)
- DNAJC1 (DnaJ heat shock protein family (Hsp40) member C1)
- DTNA (dystrobrevin alpha)
- EFR3B (EFR3 homolog B)
- F11R (F11 receptor)
- FAAH (fatty acid amide hydrolase)
- FAM13A (family with sequence similarity 13 member A)
- GLRX (glutaredoxin)
- GNA11 (G protein subunit alpha 11)
- GSDMB (gasdermin B)
- IFI30 (IFI30 lysosomal thiol reductase)
- IQSEC1 (IQ motif and Sec7 domain ArfGEF 1)
- KEL (Kell metallo-endopeptidase (Kell blood group))
- KIR2DL1 (killer cell immunoglobulin like receptor, two Ig domains and long cytoplasmic tail 1)
- KLHL36 (kelch like family member 36)
- LAIR2 (leukocyte associated immunoglobulin like receptor 2)
- LHFPL6 (LHFPL tetraspan subfamily member 6)
- LILRA1 (leukocyte immunoglobulin like receptor A1)
- LRP2 (LDL receptor related protein 2)
- LY6G5C (lymphocyte antigen 6 family member G5C)
- MAGIX (MAGI family member, X-linked)
- MAOA (monoamine oxidase A)
- MAP4 (microtubule associated protein 4)
- MR1 (major histocompatibility complex, class I-related)
- MRNIP (MRN complex interacting protein)
- MST1 (macrophage stimulating 1)
- MTFR1 (mitochondrial fission regulator 1)
- MUC1 (mucin 1, cell surface associated)
- MUL1 (mitochondrial E3 ubiquitin protein ligase 1)
- NANOG (Nanog homeobox)
- OGFR (opioid growth factor receptor)
- OSBPL10 (oxysterol binding protein like 10)
- PIP (prolactin induced protein)
- PLD3 (phospholipase D family member 3)
- PML (PML nuclear body scaffold)
- PRDM10 (PR/SET domain 10)
- PRSS53 (serine protease 53)
- PTGDS (prostaglandin D2 synthase)
- RGS10 (regulator of G protein signaling 10)
- RPS2 (ribosomal protein S2)
- RUNX1 (RUNX family transcription factor 1)
- RUSF1 (RUS family member 1)
- SGCB (sarcoglycan beta)
- SGPP1 (sphingosine-1-phosphate phosphatase 1)
- SH3BP2 (SH3 domain binding protein 2)
- SIRPA (signal regulatory protein alpha)
- SLC13A3 (solute carrier family 13 member 3)
- SLC16A5 (solute carrier family 16 member 5)
- SLC26A4 (solute carrier family 26 member 4)
- SMPD2 (sphingomyelin phosphodiesterase 2)
- SP140 (SP140 nuclear body protein)
- SPINK2 (serine peptidase inhibitor Kazal type 2)
- SPOCK2 (SPARC (osteonectin), cwcv and kazal like domains proteoglycan 2)
- SPTBN1 (spectrin beta, non-erythrocytic 1)
- STAT5A (signal transducer and activator of transcription 5A)
- STK25 (serine/threonine kinase 25)
- TAF13 (TATA-box binding protein associated factor 13)
- TAS2R1 (taste 2 receptor member 1)
- TCP11L1 (t-complex 11 like 1)
- TFPI (tissue factor pathway inhibitor)
- THAP3 (THAP domain containing 3)
- TSPAN4 (tetraspanin 4)
- TUBA4B (tubulin alpha 4b)
- VPS41 (VPS41 subunit of HOPS complex)
- ZNF177 (zinc finger protein 177)
- ZNF202 (zinc finger protein 202)
- ZNF609 (zinc finger protein 609)

Decreased expression (98):
- ALG12 (ALG12 alpha-1,6-mannosyltransferase)
- AMDHD2 (amidohydrolase domain containing 2)
- ATAD3A (ATPase family AAA domain containing 3A)
- BAAT (bile acid-CoA:amino acid N-acyltransferase)
- BAP1 (BRCA1 associated deubiquitinase 1)
- BEND5 (BEN domain containing 5)
- BNC2 (basonuclin zinc finger protein 2)
- C1orf159 (chromosome 1 open reading frame 159)
- C3orf18 (chromosome 3 open reading frame 18)
- CCDC186 (coiled-coil domain containing 186)
- CD37 (CD37 molecule)
- CGREF1 (cell growth regulator with EF-hand domain 1)
- CISH (cytokine inducible SH2 containing protein)
- CPTP (ceramide-1-phosphate transfer protein)
- DEFB1 (defensin beta 1)
- DHRS11 (dehydrogenase/reductase 11)
- DOK3 (docking protein 3)
- DSE (dermatan sulfate epimerase)
- EEF2KMT (eukaryotic elongation factor 2 lysine methyltransferase)
- EFNA3 (ephrin A3)
- EIF2AK2 (eukaryotic translation initiation factor 2 alpha kinase 2)
- ERN2 (endoplasmic reticulum to nucleus signaling 2)
- EXD3 (exonuclease 3'-5' domain containing 3)
- FBXL7 (F-box and leucine rich repeat protein 7)
- FMOD (fibromodulin)
- FRS3 (fibroblast growth factor receptor substrate 3)
- GAMT (guanidinoacetate N-methyltransferase)
- GJA9 (gap junction protein alpha 9)
- H1-6 (H1.6 linker histone, cluster member)
- H3C8 (H3 clustered histone 8)
- HAAO (3-hydroxyanthranilate 3,4-dioxygenase)
- HAMP (hepcidin antimicrobial peptide)
- HOXA4 (homeobox A4)
- HOXC8 (homeobox C8)
- IFI6 (interferon alpha inducible protein 6)
- IGF2BP2 (insulin like growth factor 2 mRNA binding protein 2)
- INF2 (inverted formin 2)
- JMJD4 (jumonji domain containing 4)
- KATNIP (katanin interacting protein)
- KCNS1 (potassium voltage-gated channel modifier subfamily S member 1)
- KIF3A (kinesin family member 3A)
- LHFPL2 (LHFPL tetraspan subfamily member 2)
- LOC729164
- MAP3K14 (mitogen-activated protein kinase kinase kinase 14)
- MATK (megakaryocyte-associated tyrosine kinase)
- MKRN3 (makorin ring finger protein 3)
- MRPS18C (mitochondrial ribosomal protein S18C)
- NDE1 (nudE neurodevelopment protein 1)
- NKX3-2 (NK3 homeobox 2)
- NOL10 (nucleolar protein 10)
- PACC1 (proton activated chloride channel 1)
- PADI1 (peptidyl arginine deiminase 1)
- PADI2 (peptidyl arginine deiminase 2)
- PALS1 (protein associated with LIN7 1, MAGUK p55 family member)
- PCDHGA8 (protocadherin gamma subfamily A, 8)
- PDGFD (platelet derived growth factor D)
- PDGFRL (platelet derived growth factor receptor like)
- PDPR (pyruvate dehydrogenase phosphatase regulatory subunit)
- PGAP4 (post-GPI attachment to proteins GalNAc transferase 4)
- PIK3R2 (phosphoinositide-3-kinase regulatory subunit 2)
- PLCL1 (phospholipase C like 1 (inactive))
- PLEKHF1 (pleckstrin homology and FYVE domain containing 1)
- PMFBP1 (polyamine modulated factor 1 binding protein 1)
- PODNL1 (podocan like 1)
- POLH (DNA polymerase eta)
- POLL (DNA polymerase lambda)
- PROCR (protein C receptor)
- PRR4 (proline rich 4)
- PTTG3P (pituitary tumor-transforming 3, pseudogene)
- QSER1 (glutamine and serine rich 1)
- RANBP17 (RAN binding protein 17)
- RELB (RELB proto-oncogene, NF-kB subunit)
- RPS6KB2 (ribosomal protein S6 kinase B2)
- SCUBE3 (signal peptide, CUB domain and EGF like domain containing 3)
- SHPK (sedoheptulokinase)
- SNAI1 (snail family transcriptional repressor 1)
- SP1 (Sp1 transcription factor)
- SSBP3 (single stranded DNA binding protein 3)
- SYNDIG1 (synapse differentiation inducing 1)
- SYNJ2BP (synaptojanin 2 binding protein)
- TAP1 (transporter 1, ATP binding cassette subfamily B member)
- TCTN2 (tectonic family member 2)
- TENT5C (terminal nucleotidyltransferase 5C)
- TGFB3 (transforming growth factor beta 3)
- THAP10 (THAP domain containing 10)
- TRANK1 (tetratricopeptide repeat and ankyrin repeat containing 1)
- TSC22D4 (TSC22 domain family member 4)
- TSPAN13 (tetraspanin 13)
- USP27X (ubiquitin specific peptidase 27 X-linked)
- XYLT2 (xylosyltransferase 2)
- YPEL1 (yippee like 1)
- ZBTB22 (zinc finger and BTB domain containing 22)
- ZC4H2 (zinc finger C4H2-type containing)
- ZFHX2 (zinc finger homeobox 2)
- ZNF219 (zinc finger protein 219)
- ZNF549 (zinc finger protein 549)
- ZNF667 (zinc finger protein 667)
- ZNF747 (zinc finger protein 747)

Gene list: cyclopenthiazide-2905
